LJP005 HEPG2 24H-AZD-6482-10
Homo sapiens, Enrichr library LINCS L1000 Chem Pert

Set type: genes differentially expressed after treatment with a drug or compound
Resource: https://clue.io/

Up-regulated or higher (38):
BBX, UGT2B28, LOX, ST6GAL1, CPD, IGF1R, ADD3, HERPUD1, RPS11, PCK1, TNS3, NEAT1, HSD17B11, CLEC2B, BDH1, SELENOP, ANKRD36B, YWHAE, MAPT, SLC2A10, LONP2, IRS2, GOLGA8A, SLC1A1, GLUL,
C5, ERBB3, MARCKS, PEBP1, FST, RBP4, TNFAIP3, CPS1, MST1, AHCY, SULT1A1, UGDH, PDE4B

Down-regulated or lower (61):
- C7 (complement C7)
- MSLN (mesothelin)
- DPYSL3 (dihydropyrimidinase like 3)
- IGL (immunoglobulin lambda locus)
- PRKCH (protein kinase C eta)
- CCNE2 (cyclin E2)
- AMIGO2 (adhesion molecule with Ig like domain 2)
- GPRC5A (G protein-coupled receptor class C group 5 member A)
- PHLDA2 (pleckstrin homology like domain family A member 2)
- RBP1 (retinol binding protein 1)
- FABP6 (fatty acid binding protein 6)
- EEF1A2 (eukaryotic translation elongation factor 1 alpha 2)
- ALOX5 (arachidonate 5-lipoxygenase)
- KCNK3 (potassium two pore domain channel subfamily K member 3)
- DDIT4 (DNA damage inducible transcript 4)
- PMM2 (phosphomannomutase 2)
- SQOR (sulfide quinone oxidoreductase)
- DCN (decorin)
- FOSL1 (FOS like 1, AP-1 transcription factor subunit)
- NEB (nebulin)
- SLN (sarcolipin)
- TACSTD2 (tumor associated calcium signal transducer 2)
- NES (nestin)
- DLK1 (delta like non-canonical Notch ligand 1)
- JCHAIN (joining chain of multimeric IgA and IgM)
- PGC (progastricsin)
- MYBPC1 (myosin binding protein C1)
- DHRS2 (dehydrogenase/reductase 2)
- STK17A (serine/threonine kinase 17a)
- ZNF395 (zinc finger protein 395)
- C1orf116 (chromosome 1 open reading frame 116)
- EFNB2 (ephrin B2)
- HOPX (HOP homeobox)
- IGFBP2 (insulin like growth factor binding protein 2)
- CD58 (CD58 molecule)
- FOLR1 (folate receptor alpha)
- SPINK1 (serine peptidase inhibitor Kazal type 1)
- MMP7 (matrix metallopeptidase 7)
- TAX1BP3 (Tax1 binding protein 3)
- LUM (lumican)
- COL1A1 (collagen type I alpha 1 chain)
- TESC (tescalcin)
- COL1A2 (collagen type I alpha 2 chain)
- COL6A2 (collagen type VI alpha 2 chain)
- CTSE (cathepsin E)
- GATA6 (GATA binding protein 6)
- SERPINB5 (serpin family B member 5)
- DPT (dermatopontin)
- ANXA3 (annexin A3)
- SOX4 (SRY-box transcription factor 4)
- GSTT1 (glutathione S-transferase theta 1)
- BTG2 (BTG anti-proliferation factor 2)
- CAPN6 (calpain 6)
- SERPINE1 (serpin family E member 1)
- ATP1B1 (ATPase Na+/K+ transporting subunit beta 1)
- PLBD1 (phospholipase B domain containing 1)
- ZFP36L1 (ZFP36 like 1 zinc finger CCCH-type)
- CD40 (CD40 molecule)
- TNFAIP2 (TNF alpha induced protein 2)
- S100A4 (S100 calcium binding protein A4)
- GATA3 (GATA binding protein 3)
